Set: S0-EE-XGEL_0.1uM
Species: Homo sapiens
Database: Harmonizome dataset NIBR DRUG-seq U2OS MoA Box Gene Expression Profiles
Description: Dose=0.1uM, L-Moses, KAT2B, KAT2A inhibitor targeting KAT2B (Novartis, 131698638)
Link: https://pubchem.ncbi.nlm.nih.gov/compound/131698638
Set type: drug perturbation
Association: gene-drug perturbation associations by differential expression of gene following drug perturbation
Measurement: gene expression by RNA-seq

Increased expression (8):
PGP, GAPDH, RHOG, PHPT1, PTRHD1, RPS29, RPL31, PLCB3

Decreased expression (1):
HERC2
